# CPC020 MCF7 24H-BRD-K81514393-10.0

Organism: Homo sapiens
Source: Enrichr library LINCS L1000 Chem Pert
Set type: genes differentially expressed after treatment with a drug or compound
Resource: https://clue.io/

Up-regulated or higher (22):
RNF34, ADGRE5, TNK2, TRIM13, NXT1, ASRGL1, ATXN10, SNCA, ERLIN1, EAF2, TAF1D, ZNF287, PKLR, CRIPT, CNOT6, IDH2, KDM4C, GZMK, UBE3C, INVS, PTK2B, ADH5

Down-regulated or lower (6):
- COL10A1 (collagen type X alpha 1 chain)
- CHML (CHM like Rab escort protein)
- STMN1 (stathmin 1)
- CCNC (cyclin C)
- NFIB (nuclear factor I B)
- COL16A1 (collagen type XVI alpha 1 chain)
